SCARA5
Homo sapiens, Harmonizome dataset LINCS L1000 CMAP CRISPR Knockout Consensus Signatures

scavenger receptor class A, member 5.  (NCBI Entrez Gene Database, 286133)

Link: https://ncbi.nlm.nih.gov/gene/286133
Set type: gene perturbation
Association: gene-gene associations by differential expression of gene A following perturbation of gene B
Measurement: gene expression by L1000 assay

Increased expression (249):
MAGEA3, GAPDH, CXCL9, EIF4G1, DPYD, BCHE, HP, FAM3C, CP, IGFBP1, MAGEA12, GNAS, POLG2, TGM2, CLEC2B, S100A2, ATAD2, MAOA, RPS4Y1, CD40, KRT19, RGCC, MMP12, SRSF1, SEC14L1,
NEAT1, SORL1, KIF14, COL1A2, MAN2A1, NPM3, ZBTB35, HMGB1, CHST2, GNA13, PTCH1, ITGA6, DBF4, CCDC47, GLUL, FMO3, FASN, C1QA, NUSAP1, RAD23B, SPTSSA, TIMELESS, CAMK2N1, HMGB2, PAFAH1B1,
GPR37, DEPP1, PRKAR2B, CDH3, PLXNA1, NCOA3, CCNA2, PAPSS1, CIAO3, DENND1B, LMNB1, ADAM9, ID1, ARHGDIB, ZBTB16, SLIT2, CD163, TFPI, HACD3, FAM120A, TBL1X, FGG, GTF2I, DEPDC1, ADORA2B,
CRKL, SNX7, CAV1, EXOC5, C1QB, TMEM176B, NAA15, MECOM, NBPF10, KIF11, GPR88, CRP, TNS3, CTSZ, MAPK1, ENO2, ORM1, ASAP1, LRRC8B, KDM5D, COL4A6, CBX6, CCL14, PER2, TMT1A,
UBR5, SMC4, UXT, A2M, CD14, ITIH3, THOC2, GARS1, NNT, SNX13, ESM1, SCAMP1, PRAME, SREBF1, ANP32A, CCDC88A, POU2AF1, LMAN1, KLF5, TENT4A, OGT, IFI16, ADAMDEC1, SSX2IP, GANAB,
NRN1, SRSF4, HNRNPA3, EFEMP1, GPR87, CFH, USP34, SCD, ANO1, NDC80, RTN1, PLA2G4A, IDO1, TBC1D31, S100A8, HSD11B1, SERPINA7, PCDH9, DHFR, GRB14, MDM4, PNN, IGF2BP3, DMXL2, GNA11,
BRD4, ITPR1, PRNP, UBA6, C9, TAF9B, RXRA, PLAT, F13A1, SNCA, PRKDC, FOXG1, IPO5, NELL1, AUTS2, THSD7A, SERPINB9, PAICS, HNMT, CXCL10, ENPP2, HIPK3, CTSB, INSIG1, TP63,
ARHGAP32, EFHD1, EIF1AY, LAMA4, DNMT1, SLC14A1, KIF18A, PPP4R3A, MET, NUDT21, KRT5, STEAP3, ASPH, LEPR, SYNGR3, GSTA1, ASPM, BRD2, TOP2A, GCLC, CAPZB, LRRC37A4P, RDX, MKNK1, SELENOP,
DPY19L2P2, MYCBP2, YOD1, COL6A2, TFAP2A, TOP1, RACGAP1, SSX1, PTGES3, HPR, NIPBL, NEK2, SEPTIN9, FBXO5, SLC30A5, RNF130, SERBP1, NCAPD3, COL4A5, RAB40B, GZMB, BUB1B, IGFBP5, PAX5, EXPH5,
PUS7, PSMA1, UGT2B17, ADH1A, ADH1C, KTN1, HIRA, TCF4, HDHD5, LAMB1, KLF13, CHEK1, RPS6KA5, NUCKS1, GABRP, PDE10A, UGT2B4, CPS1, ADAM10, DCPS, TMEM230, B4GALT1, CROCCP2, DCBLD2

Decreased expression (250):
IFIT1, MX1, IFIT3, CRYAB, LCN2, HSPA1A, OAS1, ISG15, CXCL14, MAP7, ECM1, IFI6, BIN1, ATF3, HSPB8, TENT5A, GAS1, TFF1, ARID4A, PDZK1IP1, MX2, HERC6, CEMIP, MBD1, TARP,
RTN2, RRAGD, HERC5, QPRT, CFB, TNNT1, IFI27, LMCD1, TNFAIP6, CRIP1, RSAD2, IRF7, ACTA1, GRN, CLIC5, ASS1, KLK6, CKM, OAS3, TM4SF1, PROM1, LXN, NGRN, MYL1, IFI35,
TNIP1, HMOX1, OASL, CDKN1A, CXCL8, PDLIM2, TTN, KCNE4, DES, MT1F, UPP1, MAMLD1, FHL1, AGT, ISG20, RABAC1, ATP6V0B, SPON1, TNNC1, NEU1, SLC44A4, DNAJC12, ATP8B1, DACH1, MSRB2,
BEX3, IFI44, HBB, TCIM, ACTN2, ABHD4, CXCL5, OLFML3, SP110, MYL11, AGTR1, GPC4, BTG2, KLHL41, CYBA, TNFRSF10B, RCAN1, CXCL12, TNNC2, MMP3, SCGB2A1, RBPMS, GPX3, RIGI, HMGCS1,
MB, MVP, FSCN1, EGR3, PDGFRL, IFIT5, FOSL2, BEX4, TNNI2, CXCL1, TTC39A, SCUBE2, TNFAIP3, CRABP1, YPEL5, SLN, KLK10, MYBPC1, BHLHE41, NR4A2, PARP12, TNNI1, SORBS3, RGS2, SLC4A4,
PHLDA1, SLC67A1, IFIT2, IFITM1, ZNF430, COQ8A, TUFT1, COX7A1, DNAJB1, PDZK1, ADGRE5, TCN1, TUBB2B, DPP4, FILIP1L, SH3BGR, EEF1A2, MCUR1, CCN2, LAGE3, ENO3, GATA6, DDX60, PLK2, CD36,
CHAC1, FABP5, MEIS1, SH3YL1, LGALS13, SMAD3, HSD17B7, UBA7, ZMAT3, GUSBP3, PYGM, SLC18A1, ADGRG2, IL32, RPS27L, TSPAN1, ARMCX1, MYO1C, PYCARD, EPYC, IFIH1, AK1, FOLR1, ZNF91, KLF2,
RNF144A, TEX10, MYL2, TDRD7, LSM5, SERPINB1, RND3, LGALS3BP, DNAJB2, TIMP4, PRUNE2, FAM30A, GPRC5B, NPIPB3, NFU1, PDLIM5, SSPN, SLC1A1, SEZ6L2, CSRP3, ACAA2, ATP2A1, KCNJ16, GDF15, GPX7,
CXCL2, XIC, IFI44L, ID4, LYPD1, RBKS, CYB5R1, IGF1, P4HA2, FOSB, PELI1, ABHD6, SORT1, MSLN, KLK8, GSTP1, C1QTNF3, TRIP6, HSPB1, HSPB7, CXCL3, SCGB1D2, XAF1, SMPX, LGALSL,
TRAK2, GPA33, CTSE, RHOF, DLK1, CCL20, TMED3, OPTN, GMPR, LBH, HOMER3, VWA5A, NME4, RIN3, RRAD, MYH2, ABLIM1, SMPDL3A, EPS8L1, MYOZ1, CREM, KLK11, S100A14, SERPINH1, S100P
